CPC001 PC3 24H-vorinostat-10.0
Homo sapiens, Enrichr library LINCS L1000 Chem Pert

Set type: genes differentially expressed after treatment with a drug or compound
Resource: https://clue.io/

Up-regulated or higher (253):
A4GALT, ABRAXAS2, ACADL, ACKR4, ACLY, ACO2, ACOT9, ACOX1, ACRV1, ADAM17, ADCK2, ADH5, ADIPOR1, ADO, ADRA2A, AHCYL2, AKAP17A, AKAP8L, AKR1C2, AKR1C3, ALAD, ALDH1B1, ALDH7A1, AMDHD2, ANGEL2,
ANGPTL2, ANK1, AP1S1, AP1S2, APMAP, APOE, APOOL, ARG1, ARHGAP11A, ARHGAP28, ARHGEF18, ARID1A, ARL4C, ARSD, ASPH, ATP2B1, ATP6V0A2, ATXN2L, BAP1, BCL7C, BEST2, BHMT2, BMP15, BRCA2, BTF3P11,
C11orf71, C1QA, C1QB, C2CD2L, CA12, CA4, CACNA1D, CACNG5, CALD1, CALU, CAMK2B, CAPG, CAPN10, CBX1, CBX3, CCDC59, CCDC86, CCHCR1, CCKBR, CCNA1, CCNA2, CCND1, CCND2, CD58, CDC14B,
CDK10, CDK13, CEACAM1, CFH, CHERP, CHIT1, CHMP4A, CLDN18, CLP1, CMAS, COL18A1, COPS7B, COPS8, COPZ2, CORO1A, CORO1B, CPB2, CREG1, CRH, CRISP1, CSF2RA, CSTF2, CTSB, CXCL3, CXCL5,
CYP11A1, CYP1B1, DCAF11, DCTD, DDX31, DDX52, DHRS12, DHX38, DKC1, DKFZP434A062, DKK3, DMPK, DNMT3L, DPM2, DPT, DR1, DST, DYRK2, ECEL1, EDA, EHD4, EIF4EBP2, ELK1, EMG1, ENDOU,
ENPP1, EPB41L1, EPOR, EPS8L1, ERBB3, ETV2, ETV5, EXOG, FAM174C, FAM53C, FBXL12, FBXO24, FEZ2, FKBP3, FOSL2, FOXN3, FSHB, GADD45A, GBE1, GHR, GINS2, GK, GNAI3, GNAS, GNL3L,
GOLGA1, GRK6, GTF2E2, GTPBP8, GTSE1, GUCY1B1, GYPA, H1-10, H2AZ2, HDAC6, HEG1, HIGD1B, HLA-DRA, HMOX2, HS2ST1, HSP90AA1, HSPH1, IGHM, IPO13, ISYNA1, ITGA2, ITGB4, ITPR1, KCNF1, KCTD14,
KIF18B, LAMA1, LAMA3, LAP3, LEPR, LHFPL6, LINC00588, MAP2K2, MEIS3P1, MELK, MIIP, MPIG6B, MRPS12, MT1G, MTMR7, MXI1, NBR1, NCR3, NEU2, NFKB2, NOX4, NPAS2, NPHP4, NPM1, NPM3,
NR3C1, NRXN3, OGFOD3, OGFRL1, PAGR1, PBX1, PDE3B, PIMREG, PIN1P1, PLPBP, PMEPA1, PNP, PPP1R3D, PPP2R5D, PPP6R1, PRAMEF11, PRCP, PROS1, PTGES, PTK2B, PTPRF, RAB3GAP2, RAD50, RASA1, RELB,
RETREG2, REX1BD, RRAGA, SLC5A6, SMC1A, SRCAP, STUM, TAF1A, TAF7L, TCP11L1, THAP12, TMEM184B, TMEM230, TRAPPC3, UBL4A, UBOX5, UBQLN2, UGGT1, VCAM1, VWA7, WASHC3, WIPI1, XK, ZNF586, ZNF813,
ZNF814, ZNF816, ZWINT

Down-regulated or lower (243):
CD84, CATSPERB, CASP10, CHL1, CHMP1B, CLIC3, RPN1, SH3BP5, HLF, NUP133, TRAPPC6A, DNASE2, SLC25A46, CCHCR1, GK, CTSE, GMFG, BHLHE40, CACNG2, FKBP1A, ARHGAP25, ATP6V0B, ATRX, C2CD2, COL10A1,
CLEC4M, FGF18, OPLAH, FAM13A, GRM4, DIMT1, CAPN3, AP2B1, ARPC4, BTN3A1, BCKDHB, OXCT1, BAD, PPP2R5D, MYBL2, RUVBL1, EVX1, EXOSC2, GYPA, ACTR2, GFI1B, CDH11, AMD1, NUDT21, KIF14,
KCNK15, APOBR, ELMO1, KNL1, ALMS1, CAMLG, BMP1, DUSP4, TCIM, CROCCP3, HEATR1, H2BC8, MAVS, DGKA, CCNB2, H2AC8, CDK5RAP3, AQP9, CD52, GTF2A1, SOS2, NOSIP, PPP2R3C, GAS2, ALDH3B1,
ANKRD12, JPT2, ZC2HC1C, AP1M2, HOXC4, RITA1, FOSL1, BMP7, C7, ARHGEF12, HS3ST3A1, DTNB, APPBP2, CDV3, ARID4B, ACTR5, GPRASP3, RAB5IF, CLEC7A, HLTF, LINC00574, PTPRC, FBLN2, APC2, DDR1,
GABRR2, KDELR2, CDC14B, ADD3, TMCO1, FERMT2, DDX3X, DENR, EIF5A, AURKA, CDKL5, TACC2, COMMD4, RPA3, EPHA4, NENF, EED, AMH, BRF2, CD207, ASNS, GRIN1, ETHE1, HOMER3, ACSBG1,
CDH18, NR5A2, FLJ11292, APOBEC3G, CBX3, MYO1F, ASMT, GPR161, CROCC, UBE3B, EHBP1, DDX43, CASK, DBN1, MYL9, HAX1, BCL2L10, DDOST, HBB, BBIP1, STAT5B, C1orf56, CLCNKB, CIRBP, ASB1,
GAPDH, ADSL, DAXX, UBE2L6, GRAMD1B, LYRM1, FBXO11, USP7, RLBP1, ARL3, SMAD3, CBS, DICER1, GH1, ARMC8, ATP2A3, RFX5, CALML3, CD47, MVB12B, EIF4A1, ABHD17A, ARHGAP33, ALOX5AP, ATP6V1A,
ALG12, PCM1, ARHGEF40, TIMM17B, EPHB1, ASGR1, UTP25, TUBB6, ELK4, GORASP2, NPRL3, AGER, FHL1, DSP, H2AZ2, COA1, MMP2, KNG1, ALX3, VPS72, NMT1, DEGS1, WASF3, CHRNA4, MROH9,
LYSET, ADGRE3, HROB, CDHR5, APAF1, CAMK2G, AASDHPPT, ABHD6, SATB1, ANKRD27, JMJD6, H3C8, ADCY1, BLCAP, GABRP, LINC01565, AAGAB, DCAF7, ACTN4, IFNA2, CDKN1C, C9, DMAC2L, GNL3L, CALY,
GMIP, ZNF395, HNRNPH2, NISCH, AKT3, CD6, FZD1, ATP6V1D, GNAS, EIF4G1, CREB1, CISD1, ADAT1, CNOT7, CDC16, B3GALT1, NIPSNAP1, CLINT1
